6-Mercaptopurine-25 mg/kg in Corn Oil-Rat-Liver-0.25d
Rattus norvegicus, Enrichr library DrugMatrix

Set type: genes differentially expressed in rat or human cells and tissues after a compound
Resource: https://ntp.niehs.nih.gov/drugmatrix/

Up-regulated or higher (299):
Acta2 Adh1c Ak2 Akr1a1 Akr1c14 Akr7a3 Alad Alb Aldh3a2 Ap2m1 Apcs Apoa1 Apoa5 Apoe Araf Arf4 Arf5 Atad3a Atp2b1 Atp5mc1 Atp5mf Avpr1a Baat Bcas2 Btf3
Bzw1 C17h6orf62-ps1 C3 C5l1 Calm2 Cand1 Canx Cars1 Cavin3 Cdh1 Cdip1 Cdo1 Cdv3l1 Cept1 Cfi Cfl1 Chac1 Chka Chordc1 Cideb Cldnd1 Cltc Cmbl Cnppd1 Copb2
Cox5a Cpt1a Creg1 Cstb Cth Ctsl Cycs Cyp2c22 Cyp4f6 Cyp51 Ddx1 Decr1 Degs1 Diaph1 Dnajc3 Dohh Dpys Dync1i2 Dynll2 Ece1 Eif2s1 Eif2s2 Eif4a1 Eif4ebp1 Eif5b-ps1
Ephx1 Esd Etf1 Fabp1 Fads1 Fam98a Fasn Fbxw5 Fetub Fgb Ftcd Fth1 G0s2 Gamt Gars1 Gc Gck Gclc Gdi2 Gjb1 Glod5 Glul Gnpnat1 Grpel1 Gspt1
Gstm1 Hadhb Hmgcr Hmgcs1 Hmgn1 Hnrnpf Hrg Hsd3b7 Hspa5 Hspa8 Hspb8 Idi1 Immt Insig2 Itih3 Itih4 Jagn1 Kdelr1 Kdelr2 Khk Lamp2 Lars1 Lcat Ldha Ldhal1
Lgals8 LOC302085 Lrpprc Lsr Macroh2a1 Marchf6 Mgst1 Minpp1 Mlycd Mpst Mrpl15 Mrpl18 Mrpl43 Mrps30 Mrps35 Msmo1 Mtarc2 Mtss1 Mvd Myadm Myh9 Ndufa5 Nfe2l2 Nifk Nipsnap3a
Nit2 Nlgn2 Nob1 Nop58 Npm1 Nr1i2 Nsdhl Nupr1 Osbpl9 Osgin1 Paics Papolb Pcbp1 Pdia4 Pdlim1 Pef1 Pgrmc2 Phlda3 Pkp2 Plg Plin3 Plpp2 Pmvk Popdc2 Ppa1
Ppm1a Ppp2ca Ppp2r1b Prdx1 Proc Prodh2 Psat1 Psma1 Psma2 Psma4 Psma5 Psma6 Psmb4 Psmb7 Psmc1 Psmc2 Psmd2 Psmd3 Psmd4 Psme4 Psph Ptcd3 Rab11a Rack1 Rad23b
Ran Rbbp7 Rbm10 Rbm39 Rbm8a Rbp1 RGD1563521 RGD1565157 Rheb Rmdn3 Rnf139 Rnps1 Rpl10 Rpl10a Rpl12 Rpl23 Rpl29 Rpl32 Rps11 Rps15 Rps17 Rps19 Rps20 Rps3a Rps6
Rps8 Rpsa Rraga Rrbp1 Rsl1d1 Rtcb Sar1b Scarb1 Sccpdh Sec11a Sec23b Selenop Sephs2 Serpina3m Serpina3n Serpind1 Shmt2 Sigmar1 Skic8 Slc19a2 Slc25a3 Slc25a30 Slc2a2 Slc38a4 Slc3a2
Slc66a2 Smpd1 Snrpel1 Sod1 Son Spag9 Stard7 Stradb Sult1a1 Sult2a1 Tacr1 Tars1 Tbce Tcp1 Tgoln2 Timcc Timm10 Timm8a1 Tm4sf4 Tmed2 Tmed9 Tmem14c Tnfrsf12a Top1 Tpt1
Trappc5 Trim28 Tspan12 Ttc1 Txn1 Uba2 Ube2b Ube2g2 Ubl3 Ubqln1 Ugdh Ugt2b15 Uqcrc2 Uqcrh Urah Usf2 Uso1 Vdac3 Vkorc1 Wbp2 Wdr12 Yars1 Zfand6 Zfp36l1

Down-regulated or lower (301):
Rpl18, Kmo, Adi1, Copz2, CES5, Hadh, Dpyd, Slpi, Tmem50a, Acp2, Sult1e1, Txnip, Cyp7a1, Tbca, Rida, C9, Dhtkd1, Acadvl, Naxe, Nr1h4, Slc37a4, Cbs, Plau, Akap8l, Clk4,
Gys2, Cyb5a, Vmp1, Ephx2, Fzd5, Clpx, Eef1b2, Tsku, Rhot1, Ndufb8, Stmn1, LOC685548, Adipor2, Eef2, Comt, Hibadh, G6pc1, Cyp2e1, Ang, C18h18orf32, Pecr, Mat1a, Stat2, Ces1c, Cnn3,
Pigr, Tmem176a, Dynlt3, Hoga1, Nlrp6, Gdf15, LOC120101643, Cib2, Rmnd5a, Amfr, Lhfpl3, Mrps33, Rab6a, Pth2r, Fcna, Rarres2, Sod2, Ugp2, Sparc, Tpsb2, Capn15, Mst1, Hacl1, Slco2b1, Cpb2,
Cyp3a18, Pccb, Gbe1, Babam2, LOC679725, Micos10, Abcc6, Swi5, Uqcc2, Cyp2c11, Pdia3, Icam1, Atp5po, Ca3, Rab29, Ccl6, Zeb1, Reln, Pts, Snw1, Srsf5, Plbd2, Mrps5, Lhpp, Fmo1,
Mif, Spp2, Ethe1, Cyp2c6, Cyp2a2, Trap1, Pgap6, Abcb11, Rpl39, Mxd4, Pxmp2, Stac3, Serpina3c, Arhgef19, Orm1, Lyve1, Mdh2, Serping1, Tob2, Aadac, Mrpl28, Ak3, Serpina10, S100b, Acad8,
Atp6ap2, Atp5pb, Kmt2b, Havcr1, C1qa, Abhd14b, RGD1561181, As3mt, Azgp1, Crym, Ndufs2, Phpt1, Gusb, Echs1, Abat, Mtch2, Dio1, Acadm, Apoc1, Rnf130, Pcca, Otc, Laptm4b, Glyatl2, Dusp2,
Ehhadh, Akr1d1, Dapk1, Sert1, Ivd, Lias, Aldh6a1, Lrp1, Atp5f1c, Ppp4r3a, Retsat, Cpq, Tubb4b, Trir, Agxt2, Lage3, Maob, Cp, Acsl1, Fbxo9, Hprt1, Tle5, Pah, Naxd, Hsd17b2,
Nedd8, Vtn, Nit1, Asic3, Selenof, Ahcy, Nrep, Npc2, C1s, Ptgr1, Cd74, Mtarc1, H1f0, Sdhd, HSD3B, Cox14, Katnbl1, Pabir1, Herpud1, Bkgd, Gnmt, Usp2, Tsc22d1, Lrpap1, Timm23,
Dlc1, Perp, Acp3, Oaf, Tram1, Rdh16, Fah, Mfsd2a, Rnf128, Acsl4, Bach1, C4bpa, Rrp7a, Acaa2, Pyroxd2, Map2k5, Itm2c, Cops9, Ddc, Clu, Rnls, Hhex, Slc10a1, Chst10, Ceacam1,
Smpdl3a, Kcna2, Park7, Klf15, Uox, Snx3, Pon1, Tmem218, Fcgrt, Macrod1, Enpp3, Stap2, Tst, Csad, Ppp1r3c, Gchfr, Atp6v0b, Slc5a7, Rpl35a, Tyrobp, Arg1, Lamp1, Cyp3a23-3a1, Pck1, Adtrp,
Adra2b, Hnrnpm, Ube2l6, Sec11c, Cyp1a2, Fabp7, Wfdc2, Rnase4, Cmpk1, Gsta2, Reep6, Hp, Anapc5, Vps29, Mpc1, Adh4, Wbp1l, Serpini2, Pklr, Cxcl12, Plac8, Isca2, Pgrmc1, Rai14, Hao2,
Akap4, Apoa2, Bckdhb, Pttg1ip, Ei24, Sds, Zfp354a, Srd5a1, Inmt, Cd302, Yipf1, Polr2i, Emc10, Mrps23, Tmem256, Slc27a2, RT1-Da, Vps51, Ndufb11, S100a16, Zfp36, Coa5, Ndufaf8, Scp2, C13h1orf115,
Depp1
